CPC006 MCF7 24H-am580-10.0
Homo sapiens, Enrichr library LINCS L1000 Chem Pert

Set type: genes differentially expressed after treatment with a drug or compound
Resource: https://clue.io/

Up-regulated or higher (39):
ABHD6 ADH5 AKT1 APBB2 APRT ARHGEF4 AURKA BMP7 BNC2 CASKIN2 CASP6 CCDC92 CD55 CDKN2D CELF2 CIB2 CLDN7 CRYGB CRYGC CTSL GMDS GNB1L GOLGA2 HK1 IGF1R
INTS3 IQGAP1 KIRREL1 MAPKBP1 MARCKS MAVS MISP NPHP4 OGFRL1 PRR5 RAC2 SNHG20 TP53BP1 TRIM13

Down-regulated or lower (20):
- ADD3 (adducin 3)
- AOAH (acyloxyacyl hydrolase)
- ATP2A3 (ATPase sarcoplasmic/endoplasmic reticulum Ca2+ transporting 3)
- ATP6V0E1 (ATPase H+ transporting V0 subunit e1)
- BAZ1B (bromodomain adjacent to zinc finger domain 1B)
- BAZ2A (bromodomain adjacent to zinc finger domain 2A)
- BDH2 (3-hydroxybutyrate dehydrogenase 2)
- CNIH1 (cornichon family member 1)
- DCAF6 (DDB1 and CUL4 associated factor 6)
- DNAJA2 (DnaJ heat shock protein family (Hsp40) member A2)
- FGA (fibrinogen alpha chain)
- FRMD4A (FERM domain containing 4A)
- FZR1 (fizzy and cell division cycle 20 related 1)
- HUNK (hormonally up-regulated Neu-associated kinase)
- NALF2 (NALCN channel auxiliary factor 2)
- NET1 (neuroepithelial cell transforming 1)
- NVL (nuclear VCP like)
- PKIG (cAMP-dependent protein kinase inhibitor gamma)
- TAOK2 (TAO kinase 2)
- WIPF2 (WAS/WASL interacting protein family member 2)
